Organism: Homo sapiens
Source: Enrichr library LINCS L1000 Chem Pert
Set type: genes differentially expressed after treatment with a drug or compound
Resource: https://clue.io/

Up-regulated or higher (87):
- TBC1D13 (TBC1 domain family member 13)
- CACNB1 (calcium voltage-gated channel auxiliary subunit beta 1)
- CYSLTR2 (cysteinyl leukotriene receptor 2)
- DNAJC6 (DnaJ heat shock protein family (Hsp40) member C6)
- PTPRC (protein tyrosine phosphatase receptor type C)
- IL22RA1 (interleukin 22 receptor subunit alpha 1)
- CRK (CRK proto-oncogene, adaptor protein)
- ALOX5AP (arachidonate 5-lipoxygenase activating protein)
- ASAP2 (ArfGAP with SH3 domain, ankyrin repeat and PH domain 2)
- CCNE2 (cyclin E2)
- OPRM1 (opioid receptor mu 1)
- KCTD5 (potassium channel tetramerization domain containing 5)
- ITGA4 (integrin subunit alpha 4)
- CDH4 (cadherin 4)
- NOX4 (NADPH oxidase 4)
- ITGB5 (integrin subunit beta 5)
- ITGB3 (integrin subunit beta 3)
- ARL2BP (ARF like GTPase 2 binding protein)
- MARF1 (meiosis regulator and mRNA stability factor 1)
- KDM6A (lysine demethylase 6A)
- CDC14A (cell division cycle 14A)
- APMAP (adipocyte plasma membrane associated protein)
- NR4A3 (nuclear receptor subfamily 4 group A member 3)
- CETN2 (centrin 2)
- TMEM230 (transmembrane protein 230)
- BNIP3 (BCL2 interacting protein 3)
- LMO4 (LIM domain only 4)
- JAK2 (Janus kinase 2)
- MFNG (MFNG O-fucosylpeptide 3-beta-N-acetylglucosaminyltransferase)
- NPAS2 (neuronal PAS domain protein 2)
- CD84 (CD84 molecule)
- CALU (calumenin)
- BEX4 (brain expressed X-linked 4)
- NR3C1 (nuclear receptor subfamily 3 group C member 1)
- SLC27A3 (solute carrier family 27 member 3)
- ATF1 (activating transcription factor 1)
- IFT122 (intraflagellar transport 122)
- ARHGEF18 (Rho/Rac guanine nucleotide exchange factor 18)
- RELB (RELB proto-oncogene, NF-kB subunit)
- ACSF2 (acyl-CoA synthetase family member 2)
- P2RY2 (purinergic receptor P2Y2)
- HLA-DRA (major histocompatibility complex, class II, DR alpha)
- RREB1 (ras responsive element binding protein 1)
- NPBWR2 (neuropeptides B and W receptor 2)
- HMOX1 (heme oxygenase 1)
- ADARB1 (adenosine deaminase RNA specific B1)
- IGFBP1 (insulin like growth factor binding protein 1)
- ITPR1 (inositol 1,4,5-trisphosphate receptor type 1)
- PRR14 (proline rich 14)
- HNRNPH3 (heterogeneous nuclear ribonucleoprotein H3)
- DLC1 (DLC1 Rho GTPase activating protein)
- SLC1A4 (solute carrier family 1 member 4)
- ACSBG1 (acyl-CoA synthetase bubblegum family member 1)
- TCOF1 (treacle ribosome biogenesis factor 1)
- CYLC1 (cylicin 1)
- PRNP (prion protein (Kanno blood group))
- HFE (homeostatic iron regulator)
- ADH5 (alcohol dehydrogenase 5 (class III), chi polypeptide)
- KAT8 (lysine acetyltransferase 8)
- SMC3 (structural maintenance of chromosomes 3)
- IFT74 (intraflagellar transport 74)
- MICALL1 (MICAL like 1)
- ABCE1 (ATP binding cassette subfamily E member 1)
- MRM1 (mitochondrial rRNA methyltransferase 1)
- IER3IP1 (immediate early response 3 interacting protein 1)
- DDX31 (DEAD-box helicase 31)
- HTT (huntingtin)
- CMAS (cytidine monophosphate N-acetylneuraminic acid synthetase)
- NTRK2 (neurotrophic receptor tyrosine kinase 2)
- DLEC1 (DLEC1 cilia and flagella associated protein)
- NR2F6 (nuclear receptor subfamily 2 group F member 6)
- CASP1 (caspase 1)
- KLK13 (kallikrein related peptidase 13)
- ANK1 (ankyrin 1)
- CAPN10 (calpain 10)
- HUNK (hormonally up-regulated Neu-associated kinase)
- ADSL (adenylosuccinate lyase)
- B9D2 (B9 domain containing 2)
- ADCY9 (adenylate cyclase 9)
- ITSN1 (intersectin 1)
- BPHL (biphenyl hydrolase like)
- IFT81 (intraflagellar transport 81)
- ASAP3 (ArfGAP with SH3 domain, ankyrin repeat and PH domain 3)
- CTTN (cortactin)
- CNOT3 (CCR4-NOT transcription complex subunit 3)
- TCFL5 (transcription factor like 5)
- KIAA0509

Down-regulated or lower (48):
AIMP2, AMZ2, ANO10, ARHGAP25, ARID4A, ARTN, ATF4, B4GALT1, BEND5, BLOC1S1, BTG3, CCNL2, CCR3, CD68, CDK10, CDK13, CEP135, CHL1, CYP2A7, CYP39A1, ECEL1, EFCAB11, ELAC2, ENSA, EPAS1,
ERAP1, ERG, ETAA1, FN1, FXYD5, GTF2E2, HDGFL3, HEMK1, HESX1, HOOK2, ID2, IFNAR1, ITCH, KCND3, NR2C2, NR2E1, NUP93, NXT1, PGRMC1, PLS3, RC3H2, UTP25, ZNF287

Set: CPC011 A549 6H-itraconazole-10.0
